# CPC014 HEPG2 6H-s1042-10.0

Organism: Homo sapiens
Source: Enrichr library LINCS L1000 Chem Pert
Set type: genes differentially expressed after treatment with a drug or compound
Resource: https://clue.io/

Up-regulated or higher (57):
CCR6, LSM14A, HDC, CTF1, C5, ABI2, ARHGAP28, CHD8, ACO2, DSG2, CCR3, EHD1, ERG, ACTL8, CEP76, DAP, KIF5C, CLPX, ALG12, HSPA1L, CYP51A1, ALDH3A2, RTN3, CCDC6, JPT2,
CCND3, CERS4, HNRNPA3, ALOX5AP, AKAP8L, IFNGR1, ATP8A1, DGAT1, ZNRF4, SGCB, CASP6, ETAA1, CACYBP, CA12, ATP2A3, NAXD, ZNF839, ITGB5, PRCP, CYBB, MFNG, XPNPEP2, DKK3, RASGRF1, CYLD,
ANKRD10, ASB4, MARS1, HEMK1, C11orf71, ANP32A, ATP6V0C

Down-regulated or lower (39):
HCG4B ADI1 CPSF7 IFT74 CD68 CYLC1 MELK DRD1 TARBP1 KRT31 EFHD1 LILRA6 ABCC6 ARHGDIA BNIP3 DNASE2 BTF3P11 BCAP29 EPRS1 MYDGF CFAP298 CHST5 NMT1 IMPG2 RAI14
GATA3 SPAG7 CD24 DYNC1LI2 FH GINS2 GP2 IDS PPP1R14B AP1M2 CRB1 ATP6V1D GRIP2 GAL
